CATG00000016989.1-ASO_C0020443_06-DEGs
Homo sapiens, Enrichr library FANTOM6 lncRNA KD DEGs

Set type: genes differentially expressed after knockdown, knockout, mutation or overexpression of the named gene
Resource: https://fantom.gsc.riken.jp/6/

Up-regulated or higher (12):
ADGRG1, AGMAT, ATOH8, CABYR, GCAWKR, GDPGP1, HOMEZ, HSPA4L, LAGE3, PLCD4, SGK1, SNCG

Down-regulated or lower (58):
PTPRD, COL13A1, CDK19, NTM, NPTX1, NEDD4, CARMIL1, PAQR8, NBEAP2, JAM3, ZNF559-ZNF177, XDH, TNIK, BICD1, FAR2, CALU, SCUBE3, HPSE2, CENPE, ZSWIM8, STT3A, ATAD1, MAN1A1, CDCA7L, UBA6,
EFHC1, OPA1, CHM, ADNP, RASA2, ZNF177, DENND1A, APBA1, FNIP1, IL6ST, OPCML, UMAD1, ANK1, TMEM106C, ZNF559, CTIF, GALNT14, KIF1C, PTAR1, FAM120A, SNED1, TTC8, ATP10A, ROBO2, KAT6B,
GDAP2, SGK3, ATF6, HCFC2, CCDC82, SHTN1, CLMP, CHAC1
